Organism: Homo sapiens
Source: Harmonizome dataset LINCS L1000 CMAP CRISPR Knockout Consensus Signatures
Set type: gene perturbation
Association: gene-gene associations by differential expression of gene A following perturbation of gene B
Measurement: gene expression by L1000 assay

Increased expression (249):
S100P, DKK1, IFI27, CXCL8, MAGEA3, ANXA3, FABP4, PROM1, MYBPC1, TACSTD2, MAGEA12, HSPB8, ACTA1, F2RL1, TCN1, ACTG2, APOD, CCNA2, GABRP, DHRS2, ACTA2, SPARCL1, MSX1, TNNC1, ALDH1A1,
MGP, NRCAM, XIC, CCN2, ISG20, CXCL1, HSPA1A, SORBS1, GOLGA8A, SPATS2L, LMO2, AREG, FHL1, MAP1LC3B, LAMA2, KLF6, FILIP1L, SERPINB2, SMPX, TTN, CD93, SAMD4A, HOMER1, DES, RAB11FIP1,
ASPN, PMAIP1, AKAP12, GASK1B, PRNP, CDKN1A, ATP6V1D, KLHL41, FGF13, ATF3, ANO1, WIF1, HS2ST1, RNASET2, BEX1, IGF2BP3, TNFAIP3, HSPH1, SRPX, KRT23, SAT1, MYL2, CTTN, PHLDA1, RNFT1,
FHL2, CES1, EIF2S3, PDLIM5, SLC19A2, SLC6A14, ASAP1, S100A10, MAGEA1, SLC2A3, CD59, REV3L, CXCL2, HBEGF, SPRR3, MYO1B, EPCAM, IL6ST, CRYAB, ALDH1A3, COL15A1, F13A1, DMD, COG7, LPP,
MCM2, PPP1R15A, RBMS1, CEACAM1, RCAN1, PODXL, HEY1, NOLC1, HTR2B, LAMA3, ELF1, FABP5, MAN1A1, SERPINA5, PLK2, MTUS1, TPM3, CLEC2B, EGR1, TPPP3, ISG15, TESC, MFAP5, MERTK, JMJD1C,
ECM1, PIGP, AP1S2, CSRP3, TENT5A, MCL1, FBLN5, CFD, MDM2, RGCC, SNAPC1, CD163, ELOVL2, CX3CR1, GCH1, HMOX1, NPIPB3, MYH2, NUDT9, S100A11, SLC2A10, SERPINB8, TM4SF1, TFF3, PERP,
MIR22HG, CD55, SCGB2A1, ACTN2, TPBG, IL1R2, TFF1, CD200, TNNC2, CNN1, TGFBR2, NAMPT, BCL2A1, TNFRSF10B, GNAS, SFRP1, MYOZ2, PLN, IL6, EMP1, GPM6B, EDNRB, CHGB, TGFBR3, A2M,
LYZ, TAC1, CAPN3, CNTN1, PCSK5, OAT, POSTN, CDV3, NOTCH2NLA, FXYD3, SRPX2, GREB1, GPRC5A, SLPI, ANXA1, BMP4, ANXA2P2, SGK1, S100A7, IL33R, DST, OSR2, SLC7A6, MITF, MVP,
EIF5, PTHLH, DAAM1, CST1, RGS4, MYOT, PLCB1, CSRP2, CLDN10, GATA6, LDB3, USP13, CADM1, FN1, TSC22D2, AGT, PUDP, IGF2BP2, NEAT1, APOLD1, MUC5B, EDN3, ST3GAL6, WSB2, CCT2,
MT1X, CXCL5, MYL1, SCD5, HSPD1, RRAGD, SH3GLB1, CKM, NIBAN1, IGF1, ZYX, NEDD9, AHSA1, PRSS23, GADD45B, LAMC2, GLUL, CLIP1, C3, CDH5, SLN, DNAJC10, NEU1, ADH1B

Decreased expression (249):
SSBP2 WDR7 RPS4Y1 CHI3L1 CYP1B1 JCHAIN DEGS1 TPSAB1 LDOC1 NVL FIS1 ABCC4 LEPR PCK1 CA12 SLC37A4 SLC3A1 PDGFC MAP7 MZB1 ARHGAP22 EPHB2 FAM13A AUTS2 DHCR24
PKM ANPEP INSIG1 EPHX1 FBP1 RAPSN BCAT2 FASN PRKCI CYB5A GAL DNAJA3 LSM2 CRLF1 TGFB1 IDO1 SIRT3 DCXR TSPAN12 CRYM CCNB2 CBS RXRA IPO13 DSE
PTP4A2 CHKB AKR7A3 LIMCH1 TXNDC9 CXCL9 SEMA3C FGFR3 SLC7A8 EPHX2 OLFM4 TIMM22 CNTNAP2 CASP10 CD40 EIF1AY CCNF NMU PPA2 SERPINI1 DEPP1 EHD2 TUBA4A FXYD2 PTMS
CTSK CLCA1 SERPINE2 MLLT3 CDC42BPB IGFBP5 TMSB15A TRIM28 SSBP3 NSL1 TECR DPYD CALR CXCL11 AKR7A2 CDCA4 TCEAL9 SH3BGRL CRIP2 PRRC2A CD9 HBD COLEC12 CNPY3 EMP3
CBX5 GSPT2 GOLPH3L RNF5 KDM5D EIF2AK2 CTNND1 PF4 INTS1 ACP3 CAPG FBXO28 TBCD NUCB1 HOXC10 COMP TMEM45A JAG2 SMYD3 COL9A2 PPDPF PGGHG TMEM165 ITGB3BP WNT5B
BCL11A NRGN HOXD1 HTRA1 PHGDH NETO2 PGRMC2 DLEU1 MARCHF8 SPRED2 CLC TK1 ZDHHC6 PRKCSH PLD3 UGT2B17 NCKIPSD ZNF395 CIC SUSD4 HMGN4 UCHL1 SLC2A4RG PSIP1 CDKN2C
FOXM1 STEAP3 DCAF15 ZNF274 GRB7 SPINT2 TMEM106B EML3 SCD LBR ISYNA1 REG1B KCNS3 LIN28A P4HB LMNB2 FTH1 MCUB PRKAR2B BTBD2 PRPF4 AURKA YKT6 FKBP8 CFB
PNKP XAB2 MSMO1 TNFAIP8 BCS1L EPHA4 PAK1IP1 EHMT2 NANOG ELOVL6 RTN1 PLPP3 CSGALNACT1 IDH2 GCHFR HMGB1 PRG2 NBL1 NTS ZMYM3 PLCB3 ZBTB18 NR3C2 ACSM3 AP2S1
NEK2 NFIC PRKACB SOCS5 ENO1 PER3 ARFIP1 TMEM14B THAP12 BIRC5 COXFA4L2 SLC25A10 SETMAR CD33 WT1 POLD2 ST18 CDC25B CD320 CDCA8 IMPA2 AURKB SGMS1 ELOVL5 CXCL10
NEFH CSTF2T CAMK1D TMT1A SLC44A4 IGSF6 VCAM1 LRFN4 ENTR1 SFTPA2 NDRG1 NARF TMEM106C EGLN3 GPSM2 ARAF P3H2 CNOT3 UBE2C PFKL FOCAD GTPBP1 RAB8A ATG4B

Gene list: NAIP
NLR family, apoptosis inhibitory protein. This gene is part of a 500 kb inverted duplication on chromosome 5q13. This duplicated region contains at least four genes and repetitive elements which make it prone to rearrangements and deletions. The repetitiveness and complexity of the sequence have also caused difficulty in determining the organization of this genomic region. This copy of the gene is full length; additional copies with truncations and internal deletions are also present in this region of chromosome 5q13. It is thought that this gene is a modifier of spinal muscular atrophy caused by mutations in a neighboring gene, SMN1. The protein encoded by this gene contains regions of homology to two baculovirus inhibitor of apoptosis proteins, and it is able to suppress apoptosis induced by various signals. Alternatively spliced transcript variants encoding distinct isoforms have been found for this gene. [provided by RefSeq, Jul 2008] (NCBI Entrez Gene Database, 4671)
Link: https://ncbi.nlm.nih.gov/gene/4671
